Gene list: Lenalidomide (hemihydrate)_SNU-423
Species: Homo sapiens
Database: Harmonizome dataset Tahoe Therapeutics Tahoe 100M Perturbation Atlas
Description: Lenalidomide (hemihydrate) perturbation in SNU-423 cell line (Tahoe Therapeutics)
Set type: drug perturbation
Association: gene-drug perturbation associations by differential expression of gene following drug perturbation
Measurement: gene expression by RNA-seq

Increased expression (100):
KCNMA1, GBE1, HDAC9, TRIO, INTS6, SQSTM1, GPC6, PDE10A, HMGA2, MAGI2, RND3, IQCJ-SCHIP1, ASPH, CDH13, FRMPD4, HSP90B1, PLOD2, NAP1L1, NEDD4L, HIVEP2, ZSWIM6, AGAP1, CPEB4, LDHA, FBXL7,
NDRG1, ZBTB38, AFF3, PRELID2, IARS1, BACE2, COL5A1, ADM, ABTB2, PHLDA1, IRS2, HSPA5, SIPA1L1, TMEM132D, LAMC1, ZHX2, NAV2, ARFGEF3, IMMP2L, SOX9, ABL2, P4HB, KYNU, MBNL2, TTC3,
CANX, ATXN1, CRYBG3, FNIP1, ANKRD1, DUSP10, KDM4C, TLE4, MYOF, CTBP2, HSP90AA1, MT2A, PGM3, TBC1D19, PTPRG, PRKCE, DST, PCLO, TNFAIP3, FLRT2, MMAB, PTPN14, ITPR2, HERC4, DTNA,
HILPDA, RBMS3, SDK1, FMNL2, PPP1R10, SPDYA, ITGA2, MBD5, ZNF841, WWOX, EPHA6, SERTAD2, SPSB1, DMXL1, EFNA5, EXOC4, IER3, KANSL1L, BRD2, DENND1A, FAM107B, AEBP2, CRIM1, VAC14, RAB7A

Decreased expression (100):
FN1 SOD2 FRMD4A NAMPT DCBLD2 SPARC VIM ELL2 VCL FTH1 ITGB1 RTN4 HIF1A TPM4 PHLDB2 EXT1 EDIL3 MYH9 VMP1 IGFBP3 UGCG RPS6 THBS1 RAI14 YWHAZ
TNIP1 MSN PTPN12 AKAP12 MKI67 ABCA1 SCD ZMYND8 TOP2A PTMA SMAD3 PLPP6 TMSB10 IFIT3 ARPC2 TMSB4X TAPBP ATP13A3 GAPDH ANXA2 DLG1 CSDE1 FTL SBF2 OSMR
RNF24 P4HA2 MICAL2 PALLD CTSD HSP90AB1 CDCP1 YBX1 DENND5A FNDC3B RBM39 RHOA MAML2 BCAR3 CLIC4 RBPJ BASP1 CKAP5 SERINC3 DIAPH3 TMEM41B CENPF POTEF KHDRBS1 BRWD3
SLF2 POLR2A TXNRD1 CCNL1 ADNP IL1RAPL1 ANLN PHF21A KIF4A TMEM123 MX1 KLF7 KPNB1 IL6 NFKBIZ CD99 RUNX2 QKI KLF6 VEGFA PABPC1 STAT1 TPX2 PNISR PTBP3
